# Rad21 Crypts Min Adenomas GSE59283 5

Organism: Mus musculus
Source: Enrichr library RNAseq Automatic GEO Signatures Mouse
Set type: genes differentially expressed between conditions of a GEO RNA-seq study

Up-regulated or higher (249):
Aimp2, Nck1, Ywhag, Mrpl38, Timm23, Tmprss2, Pitx1, Cldn3, Sgip1, A530084C06RIK, Trmt61a, Ankdd1b, Ndufaf4, Fem1a, Pbx3, Nutf2, Gvin-ps5, Pdcd5, 1810065E05Rik, Setbp1, Gfer, Ffar4, Pinx1, Hspa1b, Rims2,
Vegfb, Xkr6, Xlr4a, CAAA01147332.1, Uty, Ly6d, Slc25a25, Ptpn18, Ca9, Tmed9, Gm28035, Erdr1x, Aldoa, Erh, Ndufa13, Cebpd, Pycard, Gpx1, Hsph1, Apobec3, Leo1, Nop2, Cdk2ap2, Gm10132, Tjp3,
Adgrl2, Cma2, Stip1, Ptpru, Timcc, Dolk, Anxa10, Ncbp2as2, Mid2, St6galnac6, Psg23, Mak16, Gm6505, Dmbt1, Dusp7, Gm12191, Eif2b4, B9d2, Gtf2h5, Gm9385, Romo1, Mettl16, Adamts15, Dlat, Tgm2,
Apoc2l, Ceacam10, Elf3, Phb1, Cpne8, Mocs3, Mrpl34, Mtrf1l, Pick1, Gvin1, Zfp574, Gm10241, Mgat4b, Cck, Blnk, Bysl, Gga2, Mmp14, Eif3j2, Nox1, Farsa, Yaf2, Srprb, Lgals12, Itga7,
Tirap, Rep15, Clca3b, Ppif, Cyp2b10, Atg16l1, Tmem176a, Gm5475, Prss27, Hspa1a, 1700020L24Rik, Ube2g2, H2aj, Slc28a3, Trim72, Zc3h12a, GM17661, Dph2, Stx1a, Ddx39a, Pgam5, Alg2, Gm14760, Luc7l, Fut2,
Mcpt1, Ca7, Gm3055, Rpl27, Slitrk6, Serpine1, Pgp, Mcam, Chml, Pla2g12a, Mtln, Cox7c-ps1, Trim65, Mrps24, Tbc1d2b, Neu3, Ccdc134, Mbd3, Ddit4, Cfi, Taf10, Stard5, Acbd6, Ppp1r8, Krtcap3,
Tma7-ps, Clcn1, Eif2s3y, Stk38, 9130008F23Rik, Lypd8l, Manf, Slc11a2, Lrmda, Rph3al, Taco1, Trp53rka, Prom1, Fau, Triap1, Sae1, 1110065P20Rik, Enpp2, Fam174b, U2af1, Vcan, Gvin-ps3, Mcmdc2, Timm8a1, Adgrf1,
Cyp1a1, Grip2, Slc15a4, Mmp28, Glrx5, Piwil2, Gm7332, Dnajc11, Pip4p2, Rpl31, Anxa1, Mrps12, Mars1, Timm13, Ccm2, Pex39, Adcy1, Irag2, Fads1, Kcnk1, Tbrg4, Ube2o, Ccdc117, Nr2f6, Mcpt2,
Kdm5d, Hyou1, Mrps34, Irf2bp2, Hnrnpa0, RP23-325D10.3, Opn3, Ppp1r1b, Hsp90ab1, Rnf122, Zdhhc17, Rilpl2, Rnft2, Ahsa1, Ccl28, Slc38a6, Rpl7l1, Cd177, Zdhhc2, Otulin, Trabd, Gm20458, Ndufc2, Pik3r3, Rpl37,
Gm27149, Rabepk, Cfhr2, Acat3, GM20390, Amd1, Cebpb, Actg1, Rab5if, Ddx3y, Mars2, Tomm40, Uba52, Scand1, Rpl28, Trim36, Sult1c2, Nop9, Fdx2, Tmem176b, S100a1, Plekhg3, Polr2d, Myl7

Down-regulated or lower (250):
2010106E10Rik, 2610005L07Rik, 2900026A02Rik, Abca8b, Abhd18, Acvr2a, Adar, Agbl2, Akap13, Akap9, Anxa13, Aplp1, Apol7c, Apol9a, Apol9b, Arhgap26, Arid3b, Arid4b, Atf6, Atg14, Atp6-ps, Avl9, B4galt6, Baz2b, Bend7,
Bicral, Brd10, Bst2, Ccdc186, Cish, Clcn5, Cln8, Cmpk2, Cobl, Cracd, Crbn, Crebrf, Ctss, Cxcl9, Cyp2u1, Cyp3a25, Cyp4b1, Daam1, Dact2, Ddx60, Depdc7, Dhx58, Dnase1l3, Dsg4, Dtx3l,
Eif2ak2, Eif4ebp2, Enpep, Erlin1, Errfi1, Etl4, Exph5, Extl1, Fabp2, Fabp6, Fbxl3, Fem1c, Fgl2, Fmn1, Fnip1, Garem1, Gbp3, Gbp6, Gbp7, Gcnt2, Gemin4, Gimd1, Gk, Gm10171, GM10794,
Gm12250, Gm14539, GM21750, GM21897, Gm2223, Gm4202, Gm43540, Gm4609, Gm5431, Gm7694, Gtf2b, H2-T23, H2-T24, H2-T27, Hbp1, Herc6, Hycc2, Ifi213, Ifi27, Ifi27l2b, Ifi44, Ifih1, Ifit1, Ifit1bl2, Ifit3,
Ift70b, Igtp, Irf7, Irf9, Irgm2, Irs2, Isg15, Itpr2, Jade1, Jmjd1c, Katnip, Kdm5c, Khnyn, Klf3, Klf6, Lap3, Lgals3bp, Lgmn, Lhfpl2, Lpin2, Maf, Map3k2, Mfsd6, Mnt, Mon2,
Mpeg1, Ms4a4b, Naip3, Nek6, Net1, Neu1, Neurl1b, Nhsl1, Nipal1, Nr1d1, Nr1d2, Nr2c2, Nr3c2, Nr6a1, Nrip1, Oas1a, Oas1b, Oas1g, Oas2, Oas3, Oasl1, Oasl2, Ogfr, Ophn1, Or1ab2,
Or2v1, Panx1, Parp12, Parp14, Peak1, Pim1, Pirb, Plscr2, Pml, Ppargc1a, Ppp1ccb, Pramel52-ps, Ptpre, Pxk, Pmp22, Ralgps1, Rbm33, Rdh9, Rec8, Reg3a, Retreg1, Rhebl1, Rigi, Rnf103, Rnf213,
Rnf24, Rpl38-ps2, Rsad2, Rsf1, Rtp4, Rundc3b, Sack1b, Samd9l, Samhd1, Scin, Sfxn4, Sgms2, Shisa5, Slc10a2, Slc15a1, Slc16a10, Slc22a4, Slc25a36, Slc25a48, Slc26a2, Slc5a12, Slc9a6, Snap29, Sox6, Sp100,
Spata13, Spats2l, Spred2, Stat1, Stat2, Styk1, Suox, Svil, Tbc1d24, Tent5a, Tesk2, Themis3, Tjp1, Tm4sf4, Tmc7, Tmem131, Tmigd1, Tnfaip8l2, Tnks, Trafd1, Trim12a, Trim21, Trim25, Trim30a, Trim34a,
Trim56, Trim63, Trp53inp1, Tsc22d2, Tspan5, Tubal3, Tut4, Ugcg, Unc93a, Unc93a2, Uprt, Usp18, Usp35, Usp45, Utrn, Vamp7, Vnn1, Wsb1, Xaf1, Xiap, Xrn1, Zc3h12d, Zfp442, Zfp871, Znfx1

Study: GSE59283
